SCAMP3
Homo sapiens, Harmonizome dataset CM4AI KOLF21J CRISPRi Gene Perturbation Atlas

secretory carrier membrane protein 3. This gene encodes an integral membrane protein that belongs to the secretory carrier membrane protein family. The encoded protein functions as a carrier to the cell surface in post-golgi recycling pathways. This protein is also involved in protein trafficking in endosomal pathways. Two transcript variants encoding different isoforms have been found for this gene.[provided by RefSeq, May 2011] (NCBI Entrez Gene Database, 10067)

Set type: gene perturbation
Association: gene-gene perturbation associations by differential expression of gene A following perturbation of gene B
Measurement: gene expression by RNA-seq

Increased expression (249):
NPAP1, SCNN1B, MGAM, C6orf58, FAM161B, ASAH2, IL11, ABCA9, KLRF1, ANGPTL7, CST1, AXDND1, VIT, NXPH4, CABP4, NUTM2A, SCNN1G, GBX2, MPL, TTC29, DPPA3, C8orf74, VCX, TMPPE, ITGA8,
IGFL2, TXLNB, PCDHB6, GLUD2, CRX, ZFP57, FGL1, BTC, CDH5, ANKK1, S100A3, SCG2, OR51A7, CNTNAP4, IL22RA1, TNFRSF13B, BTLA, PKP1, PERM1, TMEM100, GUCY2F, LILRB3, LRG1, CA9, CYP4F12,
LIM2, SLC39A2, FRMD1, OR10A4, TMEM151A, SSTR1, SERPINE3, OR2B2, KCNE1, HORMAD1, USP50, DRP2, UNC13C, UBE2U, SELPLG, SPMIP11, CBLIF, IRAG2, OTOF, CLDN16, PNLIPRP1, ACER1, SRGN, SPRR2F, PDF,
C20orf202, SMPX, MINAR2, CIROP, SPMIP7, DRC5, CIMIP2A, THSD8, LOC124903372, ZNF593OS, CFAP73, CIBAR2, CPHXL, MEIOSIN, GARIN1A, TNFSF8, CYLC2, IFIT2, PCDHA2, CIMIP2B, IL36G, PRKAG3, TAS2R3, NTRK1, TMEM212,
FOLR1, ABCC9, CD274, CLDN5, MAGEB2, PCP4L1, GATA6, OR10AG1, STARD6, SAMD15, PLB1, PRRT4, MIA, ANXA13, CKM, VSX2, CD5, GP5, MOG, NOX3, CSF3R, HLA-DQA1, CALHM3, C5AR2, MLC1,
LRRC74B, PRAP1, TYR, DISP2, GREM2, PADI4, TRIM7, NXF3, SPEF1, BSPH1, ACSM5, OXGR1, RPA4, APOD, PYHIN1, LRRC32, KRT12, PLA2G4E, CSTA, CDH17, PRH2, MAGEB17, HSPB2, UBXN10, PDHA2,
PRSS56, CEACAM20, TBATA, TPPP, KCNN4, MYL7, PODNL1, TMC2, CYP24A1, ZNF33A, CPLX1, GALR3, PRDM12, ADH6, CFI, VSX1, ATOH1, TRIM29, SLC10A4, TLDC2, LHX6, UTS2B, TRIM55, MNX1, VWA3B,
TMEM52B, COX7B2, CD22, RAB7B, PRPH, GPT, CCDC170, DDX53, RNASE7, PRR22, OR2A5, BOLL, PCDHGA7, SDS, NAALADL2, CAPG, NAT14, LONP1, MBNL1, IGIP, ARFIP1, DCDC2B, FXYD2, CYB561D1, CA3,
NUDT17, SOCS1, PLA2G7, C16orf96, ATP13A2, GDPD1, GSAP, EPHA8, PLEKHG4B, CD109, SASS6, SNX32, ZNF891, RPS7, FBXO11, RAC3, TFB1M, TMEM141, TSPAN4, NDE1, KDM4C, POU5F1B, SNCAIP, SEC31B, PPCS,
ACP5, ITM2B, RNF26, SPOP, RNF144B, IMMT, WHRN, ERGIC2, COL11A1, SLFN12, COL6A2, IMPDH1, HTR1E, CORO6, TMC1, ZFR, HGF, ABI3, GPX2, HRH3, MEP1B, SEPTIN2, C6orf141, TMEM230

Decreased expression (99):
NEK3 NEURL1B ZBTB49 RIBC1 NINJ2 TAC1 SOX7 GSTT2B LURAP1L ULBP3 INHBE SLC51B CFAP74 PCDHGB4 C17orf107 IRF8 IER5L FADS6 PIH1D2 NPFFR1 MB BTK ASMT PTGER3 MYH7B
SH2D7 ATOH8 PTK6 FAM216B NWD1 CDH15 DKK2 TAMALIN ALX4 KITLG GLRA1 UQCRQ TRAPPC10 REEP6 ZC3H12A IQUB HIVEP3 HBEGF GCK MAPK8IP3 SLC35F2 MSH4 ADPRM STYX MAP1A
KCNIP2 KIAA1614 ZDHHC22 TSEN54 SRRT AHR FUBP1 CSF2RA PHETA2 SEC14L1 SWAP70 CAAP1 SGK2 CLVS2 NFX1 MNMIP1 GCNT7 NOL11 USP13 IER3IP1 HNRNPF ASAP2 IFT172 ARHGAP29 PIK3R4
MYT1 COX20 NFS1 ARG1 LINGO3 ZNF319 SYVN1 CLDND1 ADGRB2 SNRPB PSMD3 JRK TCP11L1 BMPR1A DYNC2I1 SLC25A28 IGFBP3 NXF1 ADSS2 H2AC20 GRSF1 KLHL9 ZNF530 UAP1
